Organism: Homo sapiens
Source: Harmonizome dataset Tahoe Therapeutics Tahoe 100M Perturbation Atlas
Set type: drug perturbation
Association: gene-drug perturbation associations by differential expression of gene following drug perturbation
Measurement: gene expression by RNA-seq

Increased expression (59):
TRIO, HSP90B1, MT2A, ATP1B1, PDE10A, TENT5A, EIF4G3, ZC3HAV1, RPS12, RPL26, SMURF1, EGFR, GRB10, DSPP, RIGI, RPS6, FAT1, RPS27A, GPC6, SAMD4A, ELOVL5, FNDC3B, KMT2C, PLCB1, SBF2,
PDLIM5, RUNX1, ELL2, RPL19, RPLP2, RPS3, APP, SLC38A1, SRGAP1, RPL37A, CD55, EIF1, TPT1, NIPBL, SLC2A13, RPS16, CDH13, RORA, BBX, RPL35A, DST, HNRNPU, HSP90AB1, ROBO1, PRKD3,
RPL23, TSC22D2, PRRC2C, TXNRD1, RPLP0, HSP90AA1, TMSB10, AOPEP, KMT2E

Decreased expression (51):
SEMA3A, ROBO2, NKD1, MAML2, IGFBP5, IMMP2L, MYO1E, ITGB1, ERRFI1, PTPRM, GAPDH, INTS6, LDHA, JMJD1C, PSD3, ZFAND3, AGAP1, FN1, HERC4, THSD4, PALM2AKAP2, PABPC1, PGK1, PTGS2, PARD3,
NFAT5, NPAS2, SLC38A2, PITPNC1, GBE1, PDE4D, SHANK2, VCL, FNDC3A, IGF2, PTMA, ASPH, ACTG1, EFNA5, GNAS, ERO1A, ATXN1, TCF12, NDRG1, TAX1BP1, FTL, POTEF, MORF4L2, GPHN, RPS8,
SMYD3

Gene set: Vilanterol_NCI-H596
Vilanterol perturbation in NCI-H596 cell line (Tahoe Therapeutics)
